# LJP005 HA1E 24H-dovitinib-0.37

Organism: Homo sapiens
Source: Enrichr library LINCS L1000 Chem Pert
Set type: genes differentially expressed after treatment with a drug or compound
Resource: https://clue.io/

Up-regulated or higher (75):
- ACKR3 (atypical chemokine receptor 3)
- ACTA2 (actin alpha 2, smooth muscle)
- APOLD1 (apolipoprotein L domain containing 1)
- AQP4 (aquaporin 4)
- ASCL1 (achaete-scute family bHLH transcription factor 1)
- ASS1 (argininosuccinate synthase 1)
- ATF3 (activating transcription factor 3)
- BBOX1 (gamma-butyrobetaine hydroxylase 1)
- BTG2 (BTG anti-proliferation factor 2)
- CCND2 (cyclin D2)
- CD44 (CD44 molecule (IN blood group))
- CD9 (CD9 molecule)
- CDK14 (cyclin dependent kinase 14)
- CDKN1A (cyclin dependent kinase inhibitor 1A)
- CHAC1 (ChaC glutathione specific gamma-glutamylcyclotransferase 1)
- CHI3L1 (chitinase 3 like 1)
- CHN1 (chimerin 1)
- CLDN8 (claudin 8)
- COL15A1 (collagen type XV alpha 1 chain)
- CSNK2A2 (casein kinase 2 alpha 2)
- CTSH (cathepsin H)
- DDIT4 (DNA damage inducible transcript 4)
- DRAM1 (DNA damage regulated autophagy modulator 1)
- EFEMP1 (EGF-like fibulin extracellular matrix protein 1)
- EGR1 (early growth response 1)
- ENPP2 (ectonucleotide pyrophosphatase/phosphodiesterase 2)
- EPAS1 (endothelial PAS domain protein 1)
- EPS8 (EGFR pathway substrate 8, signaling adaptor)
- FADS1 (fatty acid desaturase 1)
- FGFR2 (fibroblast growth factor receptor 2)
- FILIP1L (filamin A interacting protein 1 like)
- FLT1 (fms related receptor tyrosine kinase 1)
- GABARAPL1 (GABA type A receptor associated protein like 1)
- GDF15 (growth differentiation factor 15)
- GPNMB (glycoprotein nmb)
- GPRC5B (G protein-coupled receptor class C group 5 member B)
- GRB7 (growth factor receptor bound protein 7)
- GREM1 (gremlin 1, DAN family BMP antagonist)
- HOPX (HOP homeobox)
- IFI16 (interferon gamma inducible protein 16)
- IGFBP5 (insulin like growth factor binding protein 5)
- LAMP3 (lysosome associated membrane protein 3)
- LHX2 (LIM homeobox 2)
- LYN (LYN proto-oncogene, Src family tyrosine kinase)
- MTUS1 (microtubule associated scaffold protein 1)
- MYH11 (myosin heavy chain 11)
- NIBAN1 (niban apoptosis regulator 1)
- NTRK2 (neurotrophic receptor tyrosine kinase 2)
- NUPR1 (nuclear protein 1, transcriptional regulator)
- PALLD (palladin, cytoskeletal associated protein)
- PCK2 (phosphoenolpyruvate carboxykinase 2, mitochondrial)
- PHGDH (phosphoglycerate dehydrogenase)
- PLCB1 (phospholipase C beta 1)
- PLEK (pleckstrin)
- PLPP3 (phospholipid phosphatase 3)
- POSTN (periostin)
- PTN (pleiotrophin)
- RAMP1 (receptor activity modifying protein 1)
- RGS5 (regulator of G protein signaling 5)
- RPS6KA2 (ribosomal protein S6 kinase A2)
- RRAGD (Ras related GTP binding D)
- SCPEP1 (serine carboxypeptidase 1)
- SIRPA (signal regulatory protein alpha)
- SLC1A4 (solute carrier family 1 member 4)
- SLC7A11 (solute carrier family 7 member 11)
- SSPN (sarcospan)
- STOM (stomatin)
- TMT1A (thiol methyltransferase 1A)
- TP63 (tumor protein p63)
- TPBG (trophoblast glycoprotein)
- TRIM2 (tripartite motif containing 2)
- TSPYL5 (TSPY like 5)
- TXNIP (thioredoxin interacting protein)
- UCHL1 (ubiquitin C-terminal hydrolase L1)
- YBX3 (Y-box binding protein 3)

Down-regulated or lower (42):
- SIRT3 (sirtuin 3)
- RPL38 (ribosomal protein L38)
- TM4SF1 (transmembrane 4 L six family member 1)
- DACT1 (dishevelled binding antagonist of beta catenin 1)
- FOSL1 (FOS like 1, AP-1 transcription factor subunit)
- QDPR (quinoid dihydropteridine reductase)
- LGALS3BP (galectin 3 binding protein)
- CXCL8 (C-X-C motif chemokine ligand 8)
- SCUBE2 (signal peptide, CUB domain and EGF like domain containing 2)
- MTF2 (metal response element binding transcription factor 2)
- DDX3Y (DEAD-box helicase 3 Y-linked)
- LYZ (lysozyme)
- COL6A1 (collagen type VI alpha 1 chain)
- PHACTR2 (phosphatase and actin regulator 2)
- MYO10 (myosin X)
- SRGN (serglycin)
- AKR1B10 (aldo-keto reductase family 1 member B10)
- CCND1 (cyclin D1)
- KRT18 (keratin 18)
- GLRX (glutaredoxin)
- STC1 (stanniocalcin 1)
- AKR7A2 (aldo-keto reductase family 7 member A2)
- VCAM1 (vascular cell adhesion molecule 1)
- TGFBR2 (transforming growth factor beta receptor 2)
- PTX3 (pentraxin 3)
- ENPP1 (ectonucleotide pyrophosphatase/phosphodiesterase 1)
- PLAT (plasminogen activator, tissue type)
- NRG1 (neuregulin 1)
- LXN (latexin)
- STX1A (syntaxin 1A)
- NKX3-1 (NK3 homeobox 1)
- PLK2 (polo like kinase 2)
- CDC42 (cell division cycle 42)
- PRKCA (protein kinase C alpha)
- NOTCH2 (notch receptor 2)
- DHRS2 (dehydrogenase/reductase 2)
- AKAP7 (A-kinase anchoring protein 7)
- WT1 (WT1 transcription factor)
- PHLDA2 (pleckstrin homology like domain family A member 2)
- TXNDC9 (thioredoxin domain containing 9)
- SPP1 (secreted phosphoprotein 1)
- MOK (MOK protein kinase)
